Gene list: COPS4
Species: Homo sapiens
Database: Harmonizome dataset CM4AI KOLF21J CRISPRi Gene Perturbation Atlas
Description: COP9 signalosome subunit 4. This gene encodes one of eight subunits composing COP9 signalosome, a highly conserved protein complex that functions as an important regulator in multiple signaling pathways. The structure and function of COP9 signalosome is similar to that of the 19S regulatory particle of 26S proteasome. COP9 signalosome has been shown to interact with SCF-type E3 ubiquitin ligases and act as a positive regulator of E3 ubiquitin ligases. Two transcript variants encoding different isoforms have been found for this gene. [provided by RefSeq, Apr 2012] (NCBI Entrez Gene Database, 51138)
Set type: gene perturbation
Association: gene-gene perturbation associations by differential expression of gene A following perturbation of gene B
Measurement: gene expression by RNA-seq

Increased expression (584):
GPER1, MMP28, MSR1, ZNF177, PPP1R15A, RNASE1, CFAP251, SGF29, KIFC2, ELAPOR1, ZNF517, CRYBG2, ATP10B, DNAAF11, IRF9, EIF1AD, MEGF10-DT, DOC2B, HS3ST1, PPM1J, HSF2BP, ASB2, TRIM34, TRPM4, RUNX3,
ZFP37, NLRP12, TIPE3, AHNAK2, ADAMTS18, GLDN, CMYA5, C7orf25, ZNF747, KCNJ4, DUSP13B, FTCDNL1, MATK, BCL2L2, MYO7A, GFRA1, HERC6, IDH3A, PBX4, PPP6C, LTO1, PROKR1, ANGPTL7, GMPR, WDR24,
NTNG2, FBXW12, MYOT, ZNF28, LANCL3, C1QTNF4, ZFP36, S1PR1, NOXRED1, TBX15, MADCAM1, IFI27, FLT3LG, AFP, ECEL1, DCST2, SLC6A3, SPINT4, NRG2, NHLRC1, RAB10, PCDHB5, OR2A12, NDST3, BEST1,
NR2E3, C19orf84, SLC26A6, FOXD4L5, CSF1, NIPSNAP3A, NUTM2G, KANK4, KMO, LAMTOR3, NTSR1, SDR16C5, CCDC102A, USP30, HBQ1, OTOGL, ATP2B3, PTPN7, C3, C17orf100, KCNH2, ABCD1, PDGFB, TICAM2, TP73,
EFEMP2, NAT16, NPAS2, C4orf51, ORAI2, PER2, MANSC4, SULT1A3, AKAP3, FAM90A1, TNS4, HTR6, KCNIP2, FNDC7, AOX1, SLC22A10, PLCXD3, DCDC1, ZSCAN22, PTGER2, ELAC1, AGTR1, GTF2IRD2B, MFAP5, ABCC2,
FCRL5, GPR26, TCAF2, SLC5A10, TMPRSS11E, ASMT, LFNG, GCKR, PIGZ, SHC2, COQ6, HMX3, CATSPERD, PTP4A1, ZNF804A, KIAA1755, SLC10A4, TIE1, ANKRD44, BCS1L, NR1I2, ACP5, DNAH2, TXNDC17, HMX2,
FPGT, CFLAR, OAS3, GPRIN3, PTPRN, ZNF155, IFIT1, HLA-DRB1, CHADL, TMIE, IRF1, SKOR1, CHD5, DUSP15, FUCA1, KCNE3, ZNF546, TMEM106A, TIGD6, F11, JAKMIP1, MIEF2, PRM1, CFAP91, KLHL10,
ZNF225, SCX, CLRN1, NPIPB2, ADORA1, RTL10, KCNA3, OPTC, SMIM45, H4C11, TMPRSS4, C6orf163, SLC2A7, ADGRL4, C20orf203, CPLANE2, CNNM1, HPD, DSC3, OCIAD1, BTBD6, BCL2L10, BEAN1, RWDD2B, TRMO,
GPR68, INPP1, TPTE2, MUC19, RAG1, PCDHGA8, ALX1, CLDN14, CD52, C1orf74, GPHA2, SAPCD1, CDH20, CGB7, ODF2, EIF4EBP3, DLX3, VWA5A, DUSP28, CATSPERT, ZNF470, C19orf85, SMTNL2, CCDC159, TM4SF19,
NPIPB12, CEND1, ZNF841, BST1, TMEM255B, TMEM74B, SPATA2L, APOB, SLC67A1, MAP1A, THBS3, MAGEB17, ACE, HSPB8, TTLL11, GABRB1, PIK3IP1, CSPG4, F10, UPK2, KCNK7, ABI3, IBA57, AHNAK, COX7A2L,
OST4, RPUSD1, SRSF10, PRODH, SOD3, PHYHIP, APOBEC3F, EIF4E, MTPN, PPM1B, CCDC25, LRRC17, FDPS, PSMD2, ORC5, GRINA, EFL1, RPL3, CEP350, RNF144B, H3-3B, UBALD1, MYO1F, TEX261, GPSM1,
SYT11, MLST8, ZKSCAN8, BRD3OS, MTFR1L, BMAL1, RFC5, OGFRL1, NOTCH2NLA, BCKDHA, TTC38, HIPK2, SH3KBP1, H2AZ2, RIN2, H4C16, CDK5RAP2, DESI2, GLYCTK, SLC7A6OS, DLGAP2, BMP7, RNLS, C1QTNF6, DTL,
POLR1H, PIERCE1, ARV1, NDUFA10, VARS1, POFUT3, PTGR3, MTARC1, MED20, ATP6V1D, CIMAP3, ZNF322, HMGXB3, BAHD1, PIGV, H3C11, RFXAP, CRY1, STAC2, RECQL4, TACR1, KDM4A, IGSF21, RPL21, RFWD3,
HNRNPA2B1, TMEM38A, CCNT2, GPR135, SLC2A1, DUSP6, MTMR12, PDCD6IP, ANAPC10, IQGAP2, CDKL2, TRMT1L, MKLN1, BHLHE41, METTL1, PM20D2, SAMD13, CD320, XKR6, RAB32, DUSP3, PRKCD, TSTD1, MDC1, CMTM7,
USP1, TGIF2, HDHD5, IFI27L1, E2F6, TOGARAM1, FAM3D, GCN1, RNF157, FAM234A, PIK3C3, TBL1X, CDK4, IL17RB, OTUD4, POLR2J, QTGAL, IGFLR1, COL6A3, OLA1, GAS6, OPN3, SUB1, PAK3, PNMA8A,
ZNF207, SLK, ARL6IP1, RBKS, DHRS11, KCTD15, NONO, DUT, H6PD, ITPKC, SHMT1, F13A1, TRIM6, MRPS6, ZNF212, RASL12, CDIP1, ANKRD35, TRIM22, FHIT, NDUFAF3, CREB5, EI24, HNRNPH2, WNT9A,
ANGPTL1, AZIN1, SASS6, POU5F1, MSANTD3, INPP5J, CHP2, FRMPD3, FAM114A1, ZNF311, CLHC1, UQCRB, MAVS, PRKG2, EIF4E3, SCN1A, HAGHL, DXO, RPL7, EPOR, RPL9, OPA1, FRAT1, TMED7, ARG1,
XRRA1, PCDHGA5, GDPD5, DAB1, ADARB2, SIAH1, NFKB2, EDIL3, FHL1, USP14, HHIP, CLP1, WDHD1, CCDC7, LGALS3BP, GPATCH2L, HSPD1, EMD, ACOXL, ACSF2, PRUNE2, CMC4, GANC, FLNA, PIH1D1,
NACA, FTH1, SCN9A, ZNF394, SPAM1, UBE2S, NAA16, ZNF799, ANKS6, TLK1, FBXW8, COX17, ANKS1B, SREBF2, NOA1, TTLL5, MAD1L1, NEB, ZNF696, URB1, GPR107, CDC42EP2, FBXO15, FHOD3, TGFB1,
KALRN, GAL, ZDHHC2, UTP15, ZBTB44, FREM2, SAP30L, SLC16A1, DPYD, ABCE1, ASB18, ESRRB, HLA-DPB1, ORAI3, TSEN15, TFB1M, NPRL2, SLC44A2, AGFG1, GALNT1, STEAP1, CLVS2, TMEM253, HLA-A, BCL3,
SURF4, STK38, PHF5A, ATAD3A, RAMP1, CENPH, WDR25, SNX11, SLC35F5, CSTB, HSPE1, SNAI3, OSBPL10, SECISBP2, ETV5, BRPF1, FN1, ERC2, GRIN2D, MPG, MYO1B, XRCC5, CEP57, MRPL20, BEGAIN,
HES1, ZNF813, SYT16, DAPK1, SLITRK4, POU3F4, ZFP28, SIDT2, STAT6, GLOD4, ZNF682, TOR2A, ZNF428, TMEM129, ZNF626, COL27A1, SCD, COMMD10, DTD2, KLHL9, CBL, BCL2L11, SMARCA5, RHOQ, TPT1,
COL5A2, TAF9, HS6ST2, PLA2G12A, ITIH5, PLOD1, RAB11FIP4, PREPL, SNTG2, PPP2R5C, PPL, RNF138, GCHFR, EXOSC7, SCRN1, MMAA, SCPEP1, LRTM3, LDHD, XG, SEMA3C, USP48, COL6A1, RANBP9, ZBED1,
RAD51D, CEACAM1, RAB2A, CBLC, CNTRL, ANKRD12, HMGA2, VMP1, H2AC11

Decreased expression (1000):
CHST3 LPCAT2 CD247 SMIM18 CYP3A5 ITGB4 CALB1 SLC29A4 CPA6 EBLN2 PLBD2 NXNL2 C14orf93 CAV1 CYP46A1 FUZ ALAD ALG9 AKTIP MYCBPAP GRIP2 ALG10 ACADS BOLA1 CA13
LZTFL1 FREM3 ABHD16A USP27X ELMO2 ZNF17 TGFBR3 TPRN C7orf78 E2F2 ZBTB14 NPHP1 ZNF773 RGS20 DUSP18 FAAH ESS2 PGGHG H2BC21 MARCHF11 FNDC10 VMA12 VPS26B KIF27 ANKRD18A
ITGAV TP53I3 LHX4 SRF SNAPC2 ESYT3 CFL2 PMPCA WRAP73 GTF2H1 MCM10 CAND2 RBM10 PRKX STOML2 SLC35G2 CFAP97 SACK1H MRI1 YIPF2 ABTB2 TVP23B MAD2L2 DAP ZIC3
TPGS2 ENTPD6 ACTN2 ERAP1 GDAP1L1 RNF135 D2HGDH SLU7 SLC16A13 SLC25A19 BBS4 RAP1A SLC2A12 UBN1 TWF1 WRAP53 VRK3 NBPF19 TSR2 TOP3A SLC22A2 KLHL15 MAOA RARA ICAM3
ZNF670 MOXD1 TMSB15B SP8 NAALAD2 RNF6 GLIS2 ZNF713 DEPTOR ZNF571 ESRP2 MCM3 ITGAX ITGAM KRTAP2-3 KRTAP2-1 DMRTB1 MSMB HLA-DQB2 EIF4E1B OR52N5 HOXA11 GOLGA8N GOLGA8G CT45A1
BHLHA15 OR1S1 FCER1A SLC17A1 HOXB13 SYT8 HSFX2 DRC7 SMPD3 IL18RAP LGALS9B CLEC18A CLEC18B SDR42E1 AGXT DKK1 CXorf49C PPP1R27 GBX2 GBX1 ADAM12 CCNA1 LAMB4 HPGDS KRTAP26-1
CASQ2 GPRC6A IL25 ESPNL OPN1MW KCNA4 OR8J1 SERPINB2 SERPINB6 TRIM51 GPR146 PRAMEF7 ZNF414 POU4F3 ERVV-1 ERVV-2 TMEM252 SIPA1L1 LMAN1L RNGTT INSL5 SLN PHGR1 KRTAP3-2 KRTAP3-3
KRTAP3-1 DEFB132 NKX6-2 KRTAP10-3 LGALS12 GSC2 NXF2B ALDH3A1 SPRR3 PRAC1 SH2D1A PDHA2 CD28 SLC38A8 HAND2 NCR3 AOAH SCN1B FCHSD1 OR4D5 HOXA6 HOXA5 HOXA4 CTSS GPR62
PRH2 DLX1 PYGO1 SYNGR4 OR1J4 GSTA1 GSTA2 DMRT3 GDPD4 FCRLB HTR1B CLEC9A SMIM17 NT5DC4 TPPP3 TPPP2 PIP LSMEM1 TF CRYBA1 IGSF6 KCNA10 ITGA10 CTXN2 CCKBR
PRR32 C8A EPHA10 TBX2 MAPKAPK2 SVOP SPRED3 KLK2 KLK5 KLK9 IGF2 KRTAP17-1 ZFP92 PROK1 SFRP5 UNCX KLK12 KLK11 KLK15 SLC22A24 CCDC73 PCDH17 CHI3L1 TEKT3 SEC14L4
IL1B KRT6B IL10 MS4A8 VWA7 CLEC18C OR2F1 CCL17 SERPINA3 PPIAL4A MUC13 COX7B2 SHISA4 AGXT2 MCCD1 CSRNP1 FOXE3 CRHR1 SCGB1D2 PREB DRD1 FAM209B CGB8 CGB1 MAGEE2
IRGC GABRR2 TRIM55 CBX7 CLEC4E CLEC4D CTTNBP2NL PAGE2 PGK2 TCP11X1 TMED6 TNNI3K CD53 SPATA3 SERINC1 PKDREJ NPFFR1 FAM177B HOXD8 HOXD1 HOXD3 FBP2 LAIR1 NPBWR2 SLC6A14
HPX WFDC1 TMEM61 KLHL40 UGT2B17 UGT2B11 GML OR1M1 CAMK2B KAZALD1 KLHL41 PHF21A TAS2R50 PRAMEF19 PRAMEF17 PRAMEF14 PRAMEF12 CYP1A1 CYP1A2 OR11L1 HSPA1L CTAGE1 S100Z CXCR3 CRYBB2
AQP4 ADORA3 SPANXN2 CTAG1A LYG1 SERPINB13 DQX1 OR8B12 TNF EHF IL22 GPR12 EFCAB3 CEBPE GP2 DNAH10 EDN2 RAD21L1 ERICH1 OR6P1 HAMP CNPY1 MRGPRE TXNIP KRTAP19-3
KRTAP19-1 EREG TSNAXIP1 KCNK2 SH3BGR SEMG2 CCL20 CCL22 OR52L1 CCDC152 CCDC154 PRAMEF15 OR5T3 MAGEA2B FDCSP MATN1 EBF3 PDCL3 KRT3 KRT2 APOH CABP7 MBOAT4 MORC1 C8orf58
TRIP6 STBD1 OR6C74 DCAF12L1 MRPS25 PMP2 DYTN OR2T10 OR7G2 KRTAP6-3 SMIM22 ERMN GABRQ KRT16 KRT14 PLA2G4D CMTM5 PLEKHS1 CEACAM18 CEACAM16 OR4B1 LIG4 SCGB2A1 SCGB1A1 TSPAN32
FOSB PDCD1 ELANE OR14K1 ZNF676 ARL14 PRPF6 DEFB114 AGRP SYCN XAGE1B BATF2 MAPK11 FZD9 TMIGD3 CSF3R PTGDR TYRO3 ALOX5AP SH2D3A ACKR1 ACKR2 ABCA13 PLGLB2 POU3F3
AOC3 SCN3B SLC7A3 LST1 OR2V1 MYBPH AP1S2 FUT7 GH2 ANXA8L1 UBD PATE1 WFDC10A ZNF736 APOL1 LCP1 CHAD CETP EPN3 ZBED2 GALNT15 PTCRA CGA SEC31B ABCD2
GRAP2 FOXP3 FCAR GPNMB OR2AE1 TGM1 SLX1B OR10G7 DNAJB7 XCR1 PADI4 MSANTD1 PF4V1 SPDYE2B ANXA8 SSX4 SSX1 NXF2 KCNK18 GPRC5A IL37 NKPD1 GPR17 OR8K3 CDCP2
GCSAML OR52I1 MYOZ2 WRN POLM ZNF396 GALNT5 NLRP6 NLRP8 MROH2A ASCL5 NLRP11 NLRP13 DEFB125 NEUROD4 CLEC2A GHRH OR6B2 OR6B3 MRGPRX3 PRG2 TSSK1B R3HDM1 ALDH1A2 CD22
RBP3 NCS1 DSPP NPR3 NRSN1 HOXB5 ELL3 TWIST1 NABP1 HRC CYP4B1 CYP17A1 MAP3K3 PRSS27 KRTAP4-9 KRTAP4-2 KRTAP12-4 SGCA NKD1 EMCN NKX2-8 NR4A2 BOLA2 FAM9A DEFB105A
TMEM132C PRDM8 RTP4 SPON2 TNFSF4 CYP7A1 OR2B11 OR5AN1 ZAP70 CPLX3 CPLX4 PRAMEF6 PRAMEF1 PRAMEF9 MYO1A BCR SULT6B1 LGALS9 BMP6 BMP3 MPO MPL AVP TAS2R19 ATOH7
CDK14 TMCO5A CRYGS CRYGN CRYGA NCCRP1 HBB MUC20 LRRC61 GNRHR WNT8B PNOC S100A9 LONRF2 ADAT3 DLL4 C8orf74 IVL CRIP1 CPB1 CRH OR7A17 KCNE2 SYNDIG1L SLC28A3
RGPD3 SHISA2 OR1L1 FSCN2 ZSCAN20 MDFIC OR13C4 TNFRSF9 TNFRSF4 PRAMEF20 PRAMEF26 GADL1 ADAMTSL2 OR10Q1 CYP4F11 TRPV5 POSTN NAA15 BIRC7 STRA8 KRTAP4-11 OTUD6A C16orf82 OR12D2 SLC39A2
ZNF230 SLC23A3 GIMAP4 GIMAP6 GIMAP1 FBXO8 GPR21 WLS SFXN3 TAS2R1 RPE65 FABP4 GABRA4 NPY5R TLX1 MT1HL1 RSPO1 UCN3 SPOCD1 ASB10 ASB12 SIGLEC5 LILRB4 SULT1A4 FAM156A
DMRTC1B TBR1 CD300LB ARHGAP30 CACNA1I SLC15A5 PAX4 PAX2 MBD3L1 MBD3L3 OR6M1 AIFM3 CORT AADACL4 AADACL2 LMO2 GJB4 CCL7 GJA10 CSH2 CSH1 ADTRP LRRC14B NRAP TREX1
GSX1 IL5RA BLK OR6Y1 MYBPC3 MYBPC1 RASSF10 TNFSF14 CCNB3 KRT23 HYAL4 PNMA5 CNTNAP4 BHLHE23 DPEP2 SERPINE1 C4A HES5 KLRD1 TM4SF1 TM4SF4 PKP3 OR5K4 OR5K1 PON1
ZNF665 ADAMTS15 GLUD2 CD163 TSGA13 CRB3 MAGEA2 TEX13B TEX13A BTK CAMP CD207 CELF6 OR52A5 OR8A1 PRR23C KLRK1 GNLY RAB9B ADGRE1 ADGRE3 CTRC RXFP2 MPEG1 PPP3R2
SCG2 GIP AKAP14 AKR7L USP26 SLC5A7 ZBTB9 CARD16 SLC6A7 EQTN DNAJC5B SPOCK2 VCX2 PDE6B LILRA6 SOX9 KLRC1 CD6 STKLD1 COL20A1 ZNF285 IFNA2 IFNA1 ELF5 RNF17
RNF13 LAPTM5 FAM187B HLX CCDC110 IPO13 OR5P2 GPR75 GJA5 MYT1L CFHR3 COL19A1 NCBP2L AKAP4 TAS2R5 TAS2R3 ATP6V1B1 P2RY2 ACR SLC22A14 SLC22A12 SLC22A11 CES3 KBTBD13 HBA2
TBX21 FPR1 FPR2 KRTDAP TMEM59L CD300E HHEX PRKAG3 ISM2 LOC390937 RLBP1 IZUMO1 IL36A IL36G LIPC TMEM229A ZNF436 OR5H2 SCRG1 NKX2-1 TMEM95 PEX6 PRB3 DMP1 TUBA3D
CCDC17 CCDC13 IRF7 IRF5 TRIM64 ERVFRD-1 CLEC3A AMBN OR6C2 MAG OLAH GOLGA6L2 PSAPL1 MEOX1 CBLN2 ULBP1 HOXC9 UROC1 MSX1 SIM2 C1orf162 DMBX1 IL6 IL4 IL5
TLR9 GZMM LEF1 SLAMF9 SPATA31D3 ZAN SLC9A2 TBX4 CFAP45 C1QL2 KCNT1 RASAL3 FOXI2 CCR9 S100G CASP14 XAGE2 PGLYRP4 UTS2 OR10K2 SAA4 MTMR11 PTCHD3 MON1A IL1R2
IL1RN ARHGAP15 STARD6 BCDIN3D ARMC12 OR52M1 PNPLA1 GDF2 FASLG BEST3 OR13H1 OR2L13 MYO18B SMCP UGT2A1 SLC41A3 CNGA3 TUBA4B C4orf50 CSAG3 CSAG2 LEKR1 GATA4 ARL14EPL DYNLRB2
FAM228A C1QC VSIG4 TRIM49C OR8G1 SELL GAPT MAGIX LY6H TSPAN8 ARMC5 MYPN CYP4F8 CYP4F3 ASB5 CYLC2 ADRB3 NEURL3 ABCC12 COL3A1 MYZAP APOBEC3H BATF3 SSX2B CEACAM3
FMO1 SPRR2D SPRR2F SPRR2A KRT83 OR9G4 TMIGD1 ASB11 AMY1B BMP10 RHCG ZNF222 ADGRG3 HRNR VN1R2 VN1R5 MYH2 MYH6 MYH7 MYH4 MYH8 GPR34 SCEL CCER1 CAPN3
TRAPPC3L CMA1 LCE3D LTB4R2 TYROBP OPRM1 ROPN1B NHLH2 OR10H1 ZNF728 GBP7 GBP6 OTOA OR6N2 OTOS MT3 MT4 CES4A SULT1B1 SLC7A13 CAVIN2 VSIR H3-5 XAGE1A GMCL2
RAB6D TMEM275 FAM240B TAF11L14 H2BC12 GASK1B CCN6 CCN5 EOLA1 PLAAT2 NALF1 MAB21L4 HJV DNAAF8 CFAP119 RTL9 DIPK2B CCDC163 INTS6L CABCOCO1 CIROP RNF227 WDR97 DYNLT4 H2BC15
NFILZ TEX44 CBLL2 TMEM270 TERB2 CFAP107 TMEM225B SEPTIN12 CFAP299 AKR1C8 CCDC188 ZSCAN5C CFAP73 GPR15LG NPY4R2 TMEM238L RHEX H2BC12L CFAP97D2 LOC124904411 LOC122526780 CIMAP1D PRRT1B C1orf232 DEFB130A
SPMIP8 NR4A1AS IL6ST-DT WASH8P WASL-DT FAM240A DPEP2NB SPEM3 LITAFD TEX50 PRR20G H3Y2 HSFX4 ETDC OPN1MW3 FAM236C OR51C1 DRC10 CIMAP2 CSNK2A2IP ACKR5 FAM90A11 COXFA4L3 SAXO3 LOC122455340
